Organism: Homo sapiens
Source: CM4AI KOLF21J CRISPRi Gene Perturbation Atlas, Harmonizome

Up-regulated genes (244):
AADACL3, AADACL4, ABCA4, ACCSL, ACKR1, ACR, ACSM1, ADAM33, ADGRL4, AIFM3, AKAIN1, AKR1C2, ALKAL1, ALOX5AP, ASS1, B3GNT4, BCL2L15, BIRC2, BPIFC, BRDT, C18orf54, C19orf73, C2CD4D, C5AR2, CA4,
CABCOCO1, CACNG1, CALR3, CAMLG, CCDC158, CCDC178, CCDC194, CCDC42, CD22, CD300A, CD96, CEACAM16, CFAP184, CFAP52, CFAP73, CGB3, CHRNA10, CHRNA6, CIMAP1D, CLDN14, CLXN, CNTFR, COL18A1, COLEC10, COLEC11,
CORT, COX7A1, CPLANE1, CRLF2, CSF1, CTSS, CTXND1, CXCR5, CXorf58, CYP2A6, DDTL, DEFB1, DES, DHRS2, DNAAF11, DNAJC28, DNAJC5B, DNASE1L2, DPF2, DRD2, DTHD1, DUSP19, DYRK1A, ENTPD8, EPHB3,
ERVFRD-1, ESAM, ETS2, ETV2, F13B, F5, FAM161B, FAM177B, FBXO15, FDXR, FGF23, FNDC1, FNDC9, FOLR2, FOXC1, FXYD2, GABRE, GADL1, GALNT9, GBA3, GBP4, GBP6, GBX2, GCNT2, GCSAM,
GDA, GJA5, GNG8, GPAT2, GPR149, GPR161, GPR37L1, GPR4, GREP1, H3C14, HACL2, HBG2, HES4, HNF4G, HSD17B1, HTR2A, HTR4, IBSP, IGIP, IL36G, INHA, INSRR, IRF8, ITGBL1, ITPKA,
KCNE4, KRTAP21-2, KRTAP5-11, LBP, LDB3, LDHC, LMOD2, LRRC24, LRRTM1, LRRTM4, LRTM2, LY6G6D, LY6L, MAGI1, MAP1LC3A, MEIKIN, METTL9, MKRN2, MPP7, MRC1, MRPL1, MRTFA, MT1A, MTA2, MUC7,
MYADML2, MYMK, MYOT, MYOZ2, NAA11, NMBR, NPIPB9, NTNG2, NTRK2, NWD1, OPTC, OR10K1, OR5H2, OSM, OTOA, PABPC1L2B, PAGE2B, PCDHAC1, PCDHGA6, PCDHGB4, PCDHGB5, PDZRN4, PGLYRP2, PIK3C2G, PITX1,
PLEK2, POU3F2, PRICKLE4, PRKAA1, PRM1, PRR15L, PRR22, PRR35, PSMA8, RAPGEF1, RBM46, RBP4, RERGL, RHEX, RNF39, RPTOR, RSPH10B2, S100A14, SCN10A, SCNN1B, SEMA4C, SEPTIN12, SERPINB10, SH3BP2, SH3TC2,
SIX3, SKOR1, SLC24A2, SLC26A3, SLC26A8, SLC28A1, SLC30A4, SLC5A7, SLC6A12, SLC6A18, SLC6A20, SLC9A3, SMYD1, SPDYE6, SPINK9, SPRR1B, SRD5A2, SSTR5, STAP1, TACSTD2, TCERG1L, TCHH, TERB1, TEX46, THBD,
TLN1, TMEM167B, TMPRSS13, TMPRSS15, TOMM7, TP53I11, TPM3, TPSB2, TRIM15, TRIM60, TTC34, TTLL9, UGT2B15, UPK3BL2, UTS2, ZMYND10, ZMYND15, ZNF570, ZPLD1

Silenced gene: TMEM178A
